Organism: Homo sapiens
Source: Harmonizome dataset Tahoe Therapeutics Tahoe 100M Perturbation Atlas
Set type: drug perturbation
Association: gene-drug perturbation associations by differential expression of gene following drug perturbation
Measurement: gene expression by RNA-seq

Increased expression (100):
TP63, SCD, HDAC9, AHNAK, DLG1, TNS3, EFNA5, EREG, MYOF, STXBP5, GPRC5A, EPHA4, ENO1, TMSB4X, LDHA, DST, SEMA3C, PARP14, DYNC1H1, PLK2, POTEF, HSP90AB1, BIRC3, TRIO, SQSTM1,
ENO2, ADAR, EEF2, EIF2AK2, RNF213, ADAM10, KMT2C, SDC4, SOD2, ERRFI1, EGFR, AKAP9, B2M, ZNF217, ACTG1, PABPC1, OPTN, ZFP36L1, TNFAIP2, MINDY2, MYH9, PCBP2, MLLT10, WNK1, CANX,
ZNF292, GOLGB1, TMEM123, KMT2A, TTC3, USP9X, BPTF, CALR, SMYD3, VPS35, AHNAK2, HIP1, SPAG9, CEP350, YWHAG, ALDH1A1, HNRNPU, ATRX, ANKRD36, MBNL2, ARRDC3, TPM3, HLA-B, SMG1, NPM1,
HILPDA, ATXN2, IFIT3, NR2F1, SEMA3A, IFIT2, GNPDA1, IFITM1, TAOK1, XPO1, KDM2A, LYST, CNOT1, PTTG1IP, SFTPA2, RAD51B, GLG1, ANKIB1, GOLGA4, DARS1, DDX41, LPP, PKM, ZBTB20, BMPR2

Decreased expression (100):
- TM4SF1 (transmembrane 4 L six family member 1)
- MT2A (metallothionein 2A)
- PSD3 (pleckstrin and Sec7 domain containing 3)
- SLC4A7 (solute carrier family 4 member 7)
- FMNL2 (formin like 2)
- TMSB10 (thymosin beta 10)
- CAPRIN2 (caprin family member 2)
- PDE10A (phosphodiesterase 10A)
- BCAR3 (BCAR3 adaptor protein, NSP family member)
- ARHGAP5 (Rho GTPase activating protein 5)
- CD44 (CD44 molecule (IN blood group))
- HSPA5 (heat shock protein family A (Hsp70) member 5)
- HSP90AA1 (heat shock protein 90 alpha family class A member 1)
- RASSF8 (Ras association domain family member 8)
- RPL35A (ribosomal protein L35a)
- NT5E (5'-nucleotidase ecto)
- SERPINE1 (serpin family E member 1)
- SMURF2 (SMAD specific E3 ubiquitin protein ligase 2)
- EHBP1 (EH domain binding protein 1)
- CFAP299 (cilia and flagella associated protein 299)
- TPT1 (tumor protein, translationally-controlled 1)
- IMMP2L (inner mitochondrial membrane peptidase subunit 2)
- HSP90B1 (heat shock protein 90 beta family member 1)
- SRGAP1 (SLIT-ROBO Rho GTPase activating protein 1)
- GCLM (glutamate-cysteine ligase modifier subunit)
- PHLDB2 (pleckstrin homology like domain family B member 2)
- HMGA1 (high mobility group AT-hook 1)
- KMT2E (lysine methyltransferase 2E (inactive))
- RPS8 (ribosomal protein S8)
- IL1RAPL1 (interleukin 1 receptor accessory protein like 1)
- MACF1 (microtubule actin crosslinking factor 1)
- RGS4 (regulator of G protein signaling 4)
- THSD4 (thrombospondin type 1 domain containing 4)
- MT1X (metallothionein 1X)
- ASAP2 (ArfGAP with SH3 domain, ankyrin repeat and PH domain 2)
- EGR1 (early growth response 1)
- TXNRD1 (thioredoxin reductase 1)
- RPL26 (ribosomal protein L26)
- ZEB1 (zinc finger E-box binding homeobox 1)
- RPS6 (ribosomal protein S6)
- SDCCAG8 (SHH signaling and ciliogenesis regulator SDCCAG8)
- RABGEF1 (RAB guanine nucleotide exchange factor 1)
- UAP1 (UDP-N-acetylglucosamine pyrophosphorylase 1)
- CMIP (c-Maf inducing protein)
- SLC20A1 (solute carrier family 20 member 1)
- SPRY4 (sprouty RTK signaling antagonist 4)
- PYGB (glycogen phosphorylase B)
- LRRFIP1 (LRR binding FLII interacting protein 1)
- PTMA (prothymosin alpha)
- FLNB (filamin B)
- FBXO11 (F-box protein 11)
- WWTR1 (WW domain containing transcription regulator 1)
- CADM2 (cell adhesion molecule 2)
- RAP2B (RAP2B, member of RAS oncogene family)
- STK17A (serine/threonine kinase 17a)
- EMP1 (epithelial membrane protein 1)
- RAB7A (RAB7A, member RAS oncogene family)
- RPL12 (ribosomal protein L12)
- GPAT3 (glycerol-3-phosphate acyltransferase 3)
- HNRNPA2B1 (heterogeneous nuclear ribonucleoprotein A2/B1)
- PTPN12 (protein tyrosine phosphatase non-receptor type 12)
- BZW1 (basic leucine zipper and W2 domains 1)
- ANTXR2 (ANTXR cell adhesion molecule 2)
- ASAP1 (ArfGAP with SH3 domain, ankyrin repeat and PH domain 1)
- ITGB1 (integrin subunit beta 1)
- PYGL (glycogen phosphorylase L)
- RTN4 (reticulon 4)
- CDK6 (cyclin dependent kinase 6)
- WSB1 (WD repeat and SOCS box containing 1)
- UBE2E3 (ubiquitin conjugating enzyme E2 E3)
- TNFRSF6B (TNF receptor superfamily member 6b)
- NFAT5 (nuclear factor of activated T cells 5)
- PRG2 (proteoglycan 2, pro eosinophil major basic protein)
- APP (amyloid beta precursor protein)
- ADGRG6 (adhesion G protein-coupled receptor G6)
- CDCP1 (CUB domain containing protein 1)
- ADARB1 (adenosine deaminase RNA specific B1)
- RPL9 (ribosomal protein L9)
- UPP1 (uridine phosphorylase 1)
- TMEM41B (transmembrane protein 41B)
- DOCK11 (dedicator of cytokinesis 11)
- MCTP1 (multiple C2 and transmembrane domain containing 1)
- IGF2BP3 (insulin like growth factor 2 mRNA binding protein 3)
- RPS24 (ribosomal protein S24)
- NAV2 (neuron navigator 2)
- RBM25 (RNA binding motif protein 25)
- TRIP12 (thyroid hormone receptor interactor 12)
- SDK1 (sidekick cell adhesion molecule 1)
- CAPN2 (calpain 2)
- DNER (delta/notch like EGF repeat containing)
- TOP1 (DNA topoisomerase I)
- YBX3 (Y-box binding protein 3)
- FERMT1 (FERM domain containing kindlin 1)
- RPL5 (ribosomal protein L5)
- BCKDHB (branched chain keto acid dehydrogenase E1 subunit beta)
- MAP1LC3B (microtubule associated protein 1 light chain 3 beta)
- ERCC1 (ERCC excision repair 1, endonuclease non-catalytic subunit)
- TFPI (tissue factor pathway inhibitor)
- DPYD (dihydropyrimidine dehydrogenase)
- SLC38A1 (solute carrier family 38 member 1)

Gene set: Binimetinib_MIA PaCa-2
Binimetinib perturbation in MIA PaCa-2 cell line (Tahoe Therapeutics)
